# MGS52 Human skel muscle nemaline myopathy v ctl PMID 12677001

Organism: Homo sapiens
Source: Enrichr library SysMyo Muscle Gene Sets
Set type: genes differentially expressed in disease samples or models against controls
Resource: http://sys-myo.rhcloud.com/

Up-regulated or higher (60):
AC239802.1, AK4, ARMCX6, ARSD, C14orf132, CAMK2D, CASQ2, CDK4, CERS6, CHD3, CHLSN, CKB, CLMP, CNTN1, CTAG1A, CTAG1B, CYP2J2, DMPK, DOK1, F10, FADS1, FDPS, FEZ1, FIBP, FUT8,
GRAMD2B, HSPB2, HSPB2-C11orf52, IRF6, LDHB, LSM4, LSP1, LTBP1, MAGED2, MUSTN1, MXRA7, MYH10, MYL6B, NCAM1CKS1B, NTRK2, PDE4DIP, PEA15, PIGS, POLR2G, PRICKLE2, PYGO2, QTMAN, S100A4, SGCD, SWI5,
TCEAL8, TGFB2, TOMM22, TRAPPC6A, TUBA1A, TUBB, TUBB2B, UBE2S, USB1, ZFTRAF1

Study: PMID:12677001
